Organism: Homo sapiens
Source: Harmonizome dataset Carcinogenome Chemical Perturbation Carcinogenicity Signatures
Set type: small molecule perturbation
Association: gene-small molecule perturbation associations by differential expression of gene following small molecule perturbation
Measurement: gene expression by L1000 assay

Increased expression (17):
KIF14, GPER1, MYLK, CLPX, HERC6, PEX11A, C2CD2, IKBKE, GNAI1, P4HTM, AMDHD2, CCNF, GPATCH8, CARMIL1, RRAGA, KIF20A, MCUR1

Decreased expression (21):
CCNB2 OXA1L SNX11 EIF5 HAT1 BLCAP HSD17B11 TLCD3A LDHD YTHDF1 DNAJC15 IARS2 CNDP2 ZNF586 MAP4K4 CSK HMGCS1 RFC2 HMOX1 CCNB1 NRIP1

Gene list: CRCGN014_HEPG2_3H:G06
fd & c blue no. 2 40.0 um perturbation at 3 h in HEPG2 (Carcinogenome)
